AC-93-LT43_10uM
Homo sapiens, Harmonizome dataset NIBR DRUG-seq U2OS MoA Box Gene Expression Profiles

Dose=10uM, US11458138, Example 133, LATS inhibitor;Yap pathway activator targeting LATS1, LATS2 (Novartis, 137350911)

Link: https://pubchem.ncbi.nlm.nih.gov/compound/137350911
Set type: drug perturbation
Association: gene-drug perturbation associations by differential expression of gene following drug perturbation
Measurement: gene expression by RNA-seq

Increased expression (185):
RPL12, CDPF1, RPL13A, RPL3, NBEAL1, RPS18, EIF4EBP1, RPL5, FRG2C, ATF4, UPP1, RPL32, MRPL13, RACK1, RPS11, HHATL, RPS8, RPL31, RPL7A, SLC1A5, RSL24D1, RPL9, RPL27A, PYCR1, NDUFAF3,
RPLP2, FTH1, COMMD6, RPL22, RPL10A, ID1, PCK2, LEFTY1, NUPR1, RPS4X, EIF3K, P4HTM, RPL15, SCD, CCND2, TSEN15, RPS16, EPHA2, RPS7, AIG1, TRMT112, RPS6, DNPEP, SHMT2, RPL36AL,
RPS10, SERF2, TPT1, IGFL2, RHBDD2, RPL36, AKR1A1, KRTAP19-5, S100A10, POPDC2, HAX1, RPL26, PHGDH, STC2, ITM2C, RPS3A, HM13, NPC2, RHOA, RPL23, TSC22D3, RPS24, RPL35, DDIT4, GPT2,
RPL4, MORC4, RPL37, CYSTM1, TNXB, FAU, BCL2L1, HMGCL, ANKRD11, TRIB3, TMEM216, VIM, EIF2B2, LTAP1, NMRK1, SNAPC1, RPSA, CCDC92, NME1-NME2, UBA52, ZNF90, ZMAT3, SH3BP4, AEN, COASY,
PSAT1, ZNF593, LIN37, CEBPB, MRPS16, SMIM19, CSTB, GUCA1B, EEF1D, RPS13, XBP1, EEF1A1, MTHFD2, EGFL7, TMBIM6, EIF3L, GDF15, EMC3, PPP1R35, RPL7, IFFO1, AKR1C1, SLC25A39, TOLLIP, UNC93B1,
BAZ2A, RPL18, PARD6G, RPS2, EIF1, KANK3, ACTA2, SLC66A1, ADAMTS17, PRAF2, SLC48A1, FLOT1, TSTD1, SHISA9, ASS1, FOXE3, RPS27A, OXLD1, TRAPPC6A, ALDH2, TOX4, HEBP1, POLD4, BLVRB, EEF1B2,
ATP5PD, NOP53, STK16, ELMOD3, SSR3, RPLP1, SNX17, NELFE, DDX39B, ZNF563, BIRC5, DDOST, PXMP2, IER5, DENND6B, RPS5, ADM2, PTPRK, CNPY1, ZNF530, ARSA, MLYCD, MRPS21, MZT2B, WHR1,
OVGP1, SLC12A9, TMEM38A, RPL38, FKBP9, EIF3D, SLC3A2, VEPH1, ASNS, FDXR

Decreased expression (316):
DHRS2, HNRNPD, RRM2, ID3, REXO2, PDXK, JPT1, SFPQ, PRPF8, MT2A, CCT7, TFDP1, AP1M2, UQCC2, TUBB4B, TPM1, ATP5MC1, PSMC3, HNRNPDL, TGM2, NNMT, MCRS1, CENPM, MCM7, RBM3,
HSPB1, RPL22L1, EDN2, ACTG1, MRPL14, TPI1, ECHS1, MICOS10, DYNLL1, STMN1, SMARCB1, CITED2, PDLIM1, S100A2, ENO1, FHL2, CPA4, NDUFAF8, HNRNPAB, POLR2F, CKB, GLS2, SRSF2, MAGED1, UBB,
NDUFA13, ANXA2, TMSB4X, RCOR3, PMF1-BGLAP, NAA38, PTMA, TBCD, EIF6, CALR, EPHB3, KRT17, CLPTM1L, KRT10, ANXA8L1, CRABP2, CCDC167, PTRHD1, CNN1, FSTL3, PRDX1, LOC112694756, CDK5, DNAJC5, PSMD2,
PSMB6, ACKR3, KRT75, EFNA1, CLU, ANAPC15, POLE4, CLDN4, TRIO, GADD45B, CALM2, FIBCD1, PFKP, LAYN, MYL6, ADI1, UQCRC2, HNRNPA2B1, POP7, CCDC85B, DEPP1, CMTM3, HSPA8, URGCP-MRPS24, PPIE,
BOLA2B, LAGE3, MARCKSL1, RPS27L, MT1X, HNRNPA1, TUBB, DDAH2, APOBEC3B, POTEF, WFDC3, COX5B, DNAJC9, FRMD6, PAFAH1B3, GPRC5A, TLN2, FHOD1, PDZD2, SDF2L1, NHP2, CAMK1, EIF3B, ZNF395, CRYAB,
HSH2D, OGFOD3, CSNK2A2, CLIC3, IFITM3, DYSF, ASPSCR1, MIEN1, CENPX, ASMTL, DPP3, SRSF7, KPNB1, IL18, SERPINE1, MAF, CCDC80, LINC02762, NF2, NDUFS2, TRPC4AP, UBC, CHD1L, BEX3, MAP3K6,
LRPAP1, MYH10, CHD4, PLAC8, BIRC7, HDGF, HMGCS1, HYAL3, GP6, MT1H, LARP6, NAP1L4, HYAL2, TIMM13, METRNL, PFN1, HSPBP1, ABHD14A-ACY1, GLYCTK, UBE2C, MFAP2, GSTM4, EEF1A2, CAMK2N1, PHF19,
SF3B5, MRPL48, METTL4, SIVA1, FDFT1, NCAM1, IER3, EDARADD, SYTL3, MXD4, SRSF9, NPPB, MT1E, DHX9, ANKRD2, ATP5PF, CTPS1, RNF103-CHMP3, SMYD3, SPC25, JUND, CALM1, MICALL2, PMPCA, TMEM132A,
USP39, EMG1, PSMD8, HOMER3, DPYSL3, MPP2, JUN, ATAD3A, ATP5MF, MVB12A, CSE1L, GNB1, EIF5AL1, NOL12, AFF1, HOXC9, RAB7B, ERG28, RABGGTA, SNRNP25, MTA3, WNT5B, PPM1D, NT5DC2, ANP32A,
TAFA5, ILF2, PNPLA2, ZNRD2, PTS, CCNI, RBX1, PDHB, CAVIN1, SOX4, PHPT1, ERBIN, BAG6, DBN1, MEPCE, NDUFB9, CFDP1, LAMTOR5, PI4KA, SRMS, RIPOR2, TSPAN5, TRIM28, CAMK1D, KLHL25,
DCPS, HSD17B4, LOXL1, APOLD1, DCBLD1, NTPCR, TARBP2, NEDD9, PHF23, TAGLN2, GRK5, NLGN2, HDAC5, DMAC1, VCP, PCLAF, PQBP1, AP2S1, GLG1, OSGEP, HEXIM1, DEF8, SLC25A21, CXXC5, HSP90AB1,
ACOT8, SYNGR1, ANP32B, SMIM29, TUBA4A, NFATC2IP, DNLZ, CXCL14, MRPL23, EPHB2, NTHL1, CA12, CEP76, ZNF394, SNRPB, OBSL1, PSMD3, PARP2, PARVG, MRPS10, EIF2S3, SLC6A4, IGF1R, FIS1, TTC27,
RABIF, ARPC4-TTLL3, HDLBP, ZSCAN2, HRCT1, POMGNT2, NDUFA9, MOGS, GLB1, RBM8A, TIMM8B, TELO2, DDX46, GALNT17, DAB2, FLT3LG
